# LACZ FBS

Organism: Homo sapiens
Source: Enrichr library LINCS L1000 Chem Pert Consensus Sigs
Set type: genes differentially expressed after treatment with a drug or compound
Resource: https://maayanlab.cloud/sigcom-lincs/#/Download

Up-regulated or higher (243):
AKR1B10, KCTD3, CAPN2, NPR3, CARTPT, NTRK2, HDC, ECHDC2, MAGEA6, KANK1, SNX5, TFRC, SERHL2, IPO9, PDZRN3, RHOD, AP1G2, MMP8, NQO1, SQOR, METTL17, DSTN, FST, KCNS3, ANXA4,
TBC1D2B, SLC26A2, TXNDC9, MAPK6, NBL1, PMM2, MREG, BEX3, MBOAT2, ZC3H12A, COL1A2, SATB2, WNT5A, HSD17B2, MSC, SLC75A1, OLFM4, TFAP2C, PDGFRA, RPS17, STX16, DCT, GALNT7, SPG7, PERP,
LUM, ESR1, PDLIM1, MLPH, GSDME, PDZK1IP1, ITPR3, PILRB, TCEAL9, TNIK, LRIG1, CCL20, KLHL21, ANO10, KIAA0753, HLA-DQA1, SFRP1, SFRP4, IL36G, COL4A5, PPIF, ITGB5, MS4A12, SNAI2, TRIB3,
DDX42, RBP1, CCNE2, VAT1, SUN1, ARPC5, SGK1, LY96, ZWINT, TRANK1, TYRP1, ANXA6, TMEM63A, VPS16, RAB21, TARBP1, ABCA5, PCNA, NPIPA1, LAMC1, DDB2, KCTD5, FIS1, UBA7, STEAP3,
PMEL, NR4A2, ITPRID2, SPR, RAB38, CRISP3, TRAF5, BTBD1, FZD7, RNPEP, NKTR, SRSF6, SCUBE2, ITM2A, TNS3, RBM5, KAT6B, S100A7, PIGT, SMPDL3A, SMYD2, UGT2B15, MANSC1, CCNL2, PLAT,
PLD1, RPL10, MAGEA3, COL4A6, SRP9, RPS27L, CLCA1, UGT2B17, DUT, HMGCS2, FBXW2, LONP2, ABCC5, LAPTM4B, AMPD3, NOTCH2NLA, SERPINA3, MOXD1, ASCL1, EXT1, SLCO3A1, ADAMDEC1, IKBKE, SH3BGRL, UBL3,
ATRAID, CA8, ZNF451, APOBEC3B, PTCH1, CALML5, GSAP, ASNS, DLG5, TCTN1, C1R, AURKB, CTSK, EPHA4, PIK3IP1, PPA2, SLC26A3, NR1H2, EAPP, ZNF750, AKR1B1, SVIL, CKS2, TENT5A, COL3A1,
NVL, CTSS, GUCA2A, GNG4, EHF, GRIA2, NUP133, IARS2, FBN1, RGS1, ADD3, CLDN8, TAPBPL, SLC1A1, PYCARD, NT5E, FOCAD, NAXD, IL16, TTC3, LYN, CXCL8, ZNF160, DNAJA3, CHIT1,
NAV2, REV3L, ADNP, ZBTB20, ACAN, UBR7, RCOR3, GOLGA8A, SLC35E2B, TFF3, GPNMB, DLG1, PKM, ZNF638, YKT6, RHOBTB3, SPTSSA, CHI3L1, ATP10B, PEG3, WTAP, NEDD4, CD59, NRIP1, CLCA4,
ABCA12, SLC7A5, BCL2A1, PKP1, PTP4A1, RNASET2, TRAF3IP2, HPGD, DCLK1, PRG2, LRBA, ARMCX1, PCK2, TM4SF1, C2CD5, CXCL12, KRCC1, PDE8A

Down-regulated or lower (247):
ACAT1, ACKR1, ADAM10, ADGRF5, ADIRF, AEBP1, AGO3, AHNAK2, AHR, ALOX5AP, AOC1, APOBEC3G, APOLD1, AQP1, AQP9, ARAP2, ARG2, ARHGAP29, ARHGEF3, ARPP21, ASCC1, ASRGL1, BACH2, BCAM, BEX1,
BGN, BLVRB, BMP4, CANT1, CCDC88A, CCL4, CCL5, CCN2, CCNG2, CCR2, CCT5, CD200, CD36, CD8A, CD93, CDH1, CDH5, CDK14, CDO1, CERS6, CFI, CKB, CLDN5, CLU, COG7,
COX7A1, CP, CRY1, CRYBG1, CSNK1E, CTNNAL1, CX3CL1, CXADR, DCK, DDAH1, DDX10, DIO1, DNAJB1, DNAJB6, DNAJC6, DNAJC7, DOK5, DUSP14, ECI2, EFHD1, EGFL6, EGR1, EIF1AY, ELN, EMCN,
EMX2, ENPP2, EPAS1, F13A1, F2RL1, FAIM, FAM107A, FECH, FHL1, FKBP1B, G0S2, GAB2, GADD45B, GATC, GJA1, GLRX, GLUL, GNLY, GPX4, GSTA1, GSTP1, GSTT1, GZMB, HILPDA, HIP1,
HIRA, HS2ST1, HSPA1A, HSPA2, HSPA6, HSPB1, HYAL1, ID4, IFI27, IFI44L, IGF2R, IL33, IRF8, ITGB4, JPT1, KCTD12, KIF5B, KLF10, LAMP3, LAMP5, LAP3, LEPR, LIN37, LMO2, LYZ,
MAP7D1, MARCKSL1, MARK4, MCTP1, MED13, MEX3D, MFAP2, MMP10, MRPS15, MSLN, MSMB, MSX1, MT1X, MTF2, MUC16, MUC5AC, NDRG1, NEFH, NKG7, NPTX2, NUDT4, PALLD, PALM, PBX3, PCCB,
PCDH17, PCP4, PCSK1N, PCSK5, PITPNC1, PLA2G2A, PLAAT3, PLVAP, PODXL, POLG2, PPP1R16B, PRKAR2B, PRPSAP1, PSMB2, PTBP3, PTGER4, RAB31, RAI2, RASIP1, RBM15B, RBM47, RBP4, RETREG2, RGCC, RHOB,
RNASE6, RNF19B, RNH1, RRAGC, RRBP1, RTN1, RYBP, S1PR1, SAMHD1, SCNN1A, SEC14L1, SEC62, SEL1L3, SEMA3G, SERPINA5, SERPINB1, SERPINB6, SERPING1, SLC1A3, SLC22A4, SLC6A8, SMAD6, SMCHD1, SMURF2, SNX10,
SOSTDC1, SPARCL1, SPINT2, SPON1, SST, SULT1E1, SUPV3L1, TACSTD2, TAF9B, TBC1D31, TCF4, TCIM, TCTA, TFDP2, TFF1, TGM2, THSD7A, TIMM17B, TIMP1, TIMP3, TMCC1, TMEM158, TMEM176A, TMEM176B, TMPRSS3,
TMSB15A, TMT1A, TNNT1, TNS1, TPST2, TRAPPC3, TRIP13, TSPAN13, TTC39A, TUBB2A, USP18, UVRAG, VLDLR, VWF, WBP2, WIF1, YPEL1, ZBED2, ZBTB35, ZNF165, ZNF423, ZYX
